Gene list: GSE144443 0 V 3 NICOTINAMIDE MOUSE
Species: Mus musculus
Database: Enrichr library RummaGEO DrugPerturbations 2025
Study: GSE144443
Set type: genes differentially expressed after treatment with a drug or compound
Resource: https://rummageo.com/

Up-regulated or higher (192):
Ablim2 Adam15 Adam23 Adamts9 Adamtsl2 Afap1 Ahnak Ahnak2 Anxa1 Anxa2 Anxa3 Anxa5 Apbb1 Arhgap44 Arhgef10 Arhgef2 Arl10 Arl2bp Armcx4 Atp11a Bcam Bicc1 Bmper C6 Cacnb3
Capg Ccdc120 Ccdc149 Ccn5 Cd109 Cd63 Cd93 Cdh3 Cdsn Cenps Cftr Ckap4 Ckb Clcf1 Cldn6 Cma1 Cnn2 Cntnap3 Col1a1 Col4a1 Col4a2 Col5a2 Coro1a Cpne8 Crispld2
Crlf2 Csrp1 Ctcfl Cxcl14 Cyb561 Cyp1b1 Cystm1 Ddr1 Dkk3 Dpysl3 Egflam Ehd2 Ehd4 Eif6 Elmo1 Elmo2 Emp1 Emp3 Entpd1 Evpl Exoc3l4 Fam110d Fam163a Fat1 Fbln2
Fbn1 Fgfr1 Fhl2 Fkbp10 Flna Flywch2 Foxj1 Foxs1 Frzb Fstl1 Galnt7 Gipc1 Gldn Gpr176 Gprc5a Gprc5b H3c13 Hebp2 Heg1 Hip1r Hivep3 Hr Inava Iqgap1 Itih5
Itm2c Jak3 Jam2 Jpt1 Kcne3 Kif1a Kif26b Kifc3 Kirrel1 Lamc2 Tbx1 Lox Lrrc9 Maml3 Map3k6 Mcam Meox1 Mex3a Mrc2 Mthfd1l Myh10 Myl6 Myo5a Myof Necap2
Nnmt Npdc1 Nrg1 Ntrk2 Osmr Pak3 Pbx3 Pdgfa Phlda3 Pkm Pak1 Plaur Plekha1 Plekhm3 Plxnb1 Pmepa1 Ppp1r3d Psma4 Ptpn13 Pygb Rbp1 Rhbdf1 Rragd S100a6 Samd4
Scamp5 Scara3 Selp Sema3f Sema5a Septin11 Sestd1 Sfrp2 Spp1 Sh3pxd2b Slain1 Slc10a2 Slc1a5 Slc7a4 Slc7a6 Slpi Smoc2 Sox4 Ssc5d Steap2 Stk39 Tagln2 Tbc1d2 Tes Thbd
Thbs1 Tmem132a Tmem43 Tmem71 Tnc Tnrc18 Tpm4 Ttc39a Tuba1a Tubb3 Tuft1 Unc5b Vcan Vim Vps37d Wnt7a Zbtb7c

Down-regulated or lower (45):
A1cf, Abcc2, Acsm3, Adamts13, Adra1d, Agmo, Akr1d1, Angptl6, Aqp4, Baat, Ca3, Colec10, Disp2, Dnah11, Ecm1, Hlf, Eri2, Esrrg, Foxp2, Grpel2, Hao2, Hhip, Hibadh, Hjurp, Hycc2,
Igsf21, Kyat3, Lrit1, Mroh2a, N4bp2l1, Nampt, Nceh1, Nmd3, Nrg4, Pank1, Piezo2, Pif1, Reln, Rfk, Rnf24, Sgms2, Slc16a7, Vipr1, Vnn1, Wwp1
